Gene list: FMK
Species: Homo sapiens
Database: Enrichr library Proteomics Drug Atlas 2023
Set type: proteins whose abundance changes after treatment with a compound
Resource: https://www.nature.com/articles/s41587-022-01539-0

Up-regulated or higher (143):
- ABCB6 (ATP binding cassette subfamily B member 6 (LAN blood group))
- ACD (ACD shelterin complex subunit and telomerase recruitment factor)
- ACVR1B (activin A receptor type 1B)
- ADCY10 (adenylate cyclase 10)
- ALAS1 (5'-aminolevulinate synthase 1)
- ALG3 (ALG3 alpha-1,3- mannosyltransferase)
- ALS2CL (ALS2 C-terminal like)
- ANK2 (ankyrin 2)
- ANKRD13B (ankyrin repeat domain 13B)
- ARID3A (AT-rich interaction domain 3A)
- ASAP2 (ArfGAP with SH3 domain, ankyrin repeat and PH domain 2)
- ATF7 (activating transcription factor 7)
- BICRA (BRD4 interacting chromatin remodeling complex associated protein)
- BMERB1 (bMERB domain containing 1)
- BRD10 (bromodomain containing 10)
- CASKIN1 (CASK interacting protein 1)
- CCNE1 (cyclin E1)
- CEP128 (centrosomal protein 128)
- CEP295 (centrosomal protein 295)
- CHTF8 (chromosome transmission fidelity factor 8)
- CLUH (CLUH binding protein of NUMT mRNA)
- CMC1 (C-X9-C motif containing 1)
- CNEP1R1 (CTD nuclear envelope phosphatase 1 regulatory subunit 1)
- CNOT6 (CCR4-NOT transcription complex subunit 6)
- CTSL (cathepsin L)
- CYP4F11 (cytochrome P450 family 4 subfamily F member 11)
- DES (desmin)
- DHFR (dihydrofolate reductase)
- DHRS1 (dehydrogenase/reductase 1)
- DHRS3 (dehydrogenase/reductase 3)
- DIPK1A (divergent protein kinase domain 1A)
- DRC4 (dynein regulatory complex subunit 4)
- DUSP4 (dual specificity phosphatase 4)
- DUSP5 (dual specificity phosphatase 5)
- DUSP6 (dual specificity phosphatase 6)
- ELOF1 (elongation factor 1)
- ENO1 (enolase 1)
- EPDR1 (ependymin related 1)
- FAM133A (family with sequence similarity 133 member A)
- FAM13A (family with sequence similarity 13 member A)
- FAM161A (FAM161 centrosomal protein A)
- FBXL17 (F-box and leucine rich repeat protein 17)
- FBXL6 (F-box and leucine rich repeat protein 6)
- FBXL8 (F-box and leucine rich repeat protein 8)
- FDFT1 (farnesyl-diphosphate farnesyltransferase 1)
- FOXRED2 (FAD dependent oxidoreductase domain containing 2)
- GABRQ (gamma-aminobutyric acid type A receptor subunit theta)
- GALNT5 (polypeptide N-acetylgalactosaminyltransferase 5)
- GCLC (glutamate-cysteine ligase catalytic subunit)
- GCLM (glutamate-cysteine ligase modifier subunit)
- GDF15 (growth differentiation factor 15)
- GPR161 (G protein-coupled receptor 161)
- GRAMD1A (GRAM domain containing 1A)
- GSTT2 (glutathione S-transferase theta 2 (gene/pseudogene))
- HES1 (hes family bHLH transcription factor 1)
- HIPK1 (homeodomain interacting protein kinase 1)
- HMOX1 (heme oxygenase 1)
- JMJD4 (jumonji domain containing 4)
- KAZN (kazrin, periplakin interacting protein)
- KCNN4 (potassium calcium-activated channel subfamily N member 4)
- KDELR1 (KDEL endoplasmic reticulum protein retention receptor 1)
- KDM6A (lysine demethylase 6A)
- KLK6 (kallikrein related peptidase 6)
- KMT2B (lysine methyltransferase 2B)
- KRTCAP3 (keratinocyte associated protein 3)
- LIPH (lipase H)
- LYSMD3 (LysM domain containing 3)
- ME1 (malic enzyme 1)
- MICB (MHC class I polypeptide-related sequence B)
- MLST8 (MTOR associated protein MLST8)
- MREG (melanoregulin)
- MTERF1 (mitochondrial transcription termination factor 1)
- MYL9 (myosin light chain 9)
- NCOR1 (nuclear receptor corepressor 1)
- NECTIN3 (nectin cell adhesion molecule 3)
- NQO1 (NAD(P)H quinone dehydrogenase 1)
- NRIP1 (nuclear receptor interacting protein 1)
- ONECUT3 (one cut homeobox 3)
- OSTM1 (osteoclastogenesis associated transmembrane protein 1)
- PAQR4 (progestin and adipoQ receptor family member 4)
- PCSK5 (proprotein convertase subtilisin/kexin type 5)
- PHF13 (PHD finger protein 13)
- PIP5K1A (phosphatidylinositol-4-phosphate 5-kinase type 1 alpha)
- PIR (pirin)
- PKD2 (polycystin 2, transient receptor potential cation channel)
- PLAAT3 (phospholipase A and acyltransferase 3)
- PLEKHJ1 (pleckstrin homology domain containing J1)
- PPP1R13B (protein phosphatase 1 regulatory subunit 13B)
- PRSS8 (serine protease 8)
- PSIP1 (PC4 and SRSF1 interacting protein 1)
- PTPRF (protein tyrosine phosphatase receptor type F)
- RAD9A (RAD9 checkpoint clamp component A)
- RBCK1 (RANBP2-type and C3HC4-type zinc finger containing 1)
- RHBDD1 (rhomboid domain containing 1)
- RNF145 (ring finger protein 145)
- RNF7 (ring finger protein 7)
- RRN3 (RNA polymerase I transcription factor RRN3)
- RUNDC1 (RUN domain containing 1)
- SAXO6 (stabilizer of axonemal microtubules 6)
- SEMA4B (semaphorin 4B)
- SETD6 (SET domain containing 6, protein lysine methyltransferase)
- SIMC1 (SUMO interacting motifs containing 1)
- SLC17A5 (solute carrier family 17 member 5)
- SLC43A3 (solute carrier family 43 member 3)
- SLC9A7 (solute carrier family 9 member A7)
- SNTA1 (syntrophin alpha 1)
- SNX15 (sorting nexin 15)
- SRXN1 (sulfiredoxin 1)
- SS18 (SS18 subunit of BAF chromatin remodeling complex)
- SULT1A3 (sulfotransferase family 1A member 3)
- SVBP (small vasohibin binding protein)
- TAF1B (TATA-box binding protein associated factor, RNA polymerase I subunit B)
- TBC1D30 (TBC1 domain family member 30)
- TEN1 (TEN1 subunit of CST complex)
- TFCP2L1 (transcription factor CP2 like 1)
- TIFA (TRAF interacting protein with forkhead associated domain)
- TMEM161A (transmembrane protein 161A)
- TNFRSF6B (TNF receptor superfamily member 6b)
- TRIB1 (tribbles pseudokinase 1)
- TRIM16 (tripartite motif containing 16)
- TRIM56 (tripartite motif containing 56)
- TUT1 (terminal uridylyl transferase 1, U6 snRNA-specific)
- TXNRD1 (thioredoxin reductase 1)
- UBE2G2 (ubiquitin conjugating enzyme E2 G2)
- UBN1 (ubinuclein 1)
- UBXN8 (UBX domain protein 8)
- UHMK1 (U2AF homology motif kinase 1)
- UVRAG (UV radiation resistance associated)
- WNK2 (WNK lysine deficient protein kinase 2)
- WSB2 (WD repeat and SOCS box containing 2)
- ZBTB2 (zinc finger and BTB domain containing 2)
- ZBTB41 (zinc finger and BTB domain containing 41)
- ZC3H10 (zinc finger CCCH-type containing 10)
- ZC3H12C (zinc finger CCCH-type containing 12C)
- ZFP90 (ZFP90 zinc finger protein)
- ZNF124 (zinc finger protein 124)
- ZNF385B (zinc finger protein 385B)
- ZNF48 (zinc finger protein 48)
- ZNF580 (zinc finger protein 580)
- ZNF581 (zinc finger protein 581)
- ZNF7 (zinc finger protein 7)
- ZNF700 (zinc finger protein 700)
- ZRSR2 (zinc finger CCCH-type, RNA binding motif and serine/arginine rich 2)

Down-regulated or lower (146):
- PLXNA3 (plexin A3)
- GATA6 (GATA binding protein 6)
- PAK5 (p21 (RAC1) activated kinase 5)
- TNFRSF12A (TNF receptor superfamily member 12A)
- ANAPC16 (anaphase promoting complex subunit 16)
- USP48 (ubiquitin specific peptidase 48)
- PLA2G15 (phospholipase A2 group XV)
- CBR3 (carbonyl reductase 3)
- MT2A (metallothionein 2A)
- PPFIBP1 (PPFIB scaffold protein 1)
- PLOD2 (procollagen-lysine,2-oxoglutarate 5-dioxygenase 2)
- TIMP2 (TIMP metallopeptidase inhibitor 2)
- HCFC2 (host cell factor C2)
- VEZT (vezatin, adherens junctions transmembrane protein)
- RIOK3 (RIO kinase 3)
- RFX3 (regulatory factor X3)
- WNT16 (Wnt family member 16)
- ARHGEF40 (Rho guanine nucleotide exchange factor 40)
- ANKRD12 (ankyrin repeat domain 12)
- H1-2 (H1.2 linker histone, cluster member)
- PRRG1 (proline rich and Gla domain 1)
- TOPORS (TOP1 binding arginine/serine rich protein, E3 ubiquitin ligase)
- ATP9A (ATPase phospholipid transporting 9A)
- HLA-F (major histocompatibility complex, class I, F)
- LIPE (lipase E, hormone sensitive type)
- MOB3A (MOB kinase activator 3A)
- CASTOR2 (cytosolic arginine sensor for mTORC1 subunit 2)
- MAFK (MAF bZIP transcription factor K)
- MT1E (metallothionein 1E)
- RHOBTB3 (Rho related BTB domain containing 3)
- ATP8B1 (ATPase phospholipid transporting 8B1)
- ALDH3B1 (aldehyde dehydrogenase 3 family member B1)
- DBI (diazepam binding inhibitor, acyl-CoA binding protein)
- PLCB4 (phospholipase C beta 4)
- RGL3 (ral guanine nucleotide dissociation stimulator like 3)
- HTD2 (hydroxyacyl-thioester dehydratase type 2)
- CEP89 (centrosomal protein 89)
- TM7SF3 (transmembrane 7 superfamily member 3)
- RFXAP (regulatory factor X associated protein)
- TNNI3K (TNNI3 interacting kinase)
- KDM5B (lysine demethylase 5B)
- ATP7A (ATPase copper transporting alpha)
- S100A10 (S100 calcium binding protein A10)
- CPEB2 (cytoplasmic polyadenylation element binding protein 2)
- OPA3 (outer mitochondrial membrane lipid metabolism regulator OPA3)
- ZFP36L1 (ZFP36 like 1 zinc finger CCCH-type)
- TPM1 (tropomyosin 1)
- ZRANB1 (zinc finger RANBP2-type containing 1)
- UNC13D (unc-13 homolog D)
- HACD2 (3-hydroxyacyl-CoA dehydratase 2)
- RPS6KA2 (ribosomal protein S6 kinase A2)
- HMGN4 (high mobility group nucleosomal binding domain 4)
- CD320 (CD320 molecule)
- GABARAPL2 (GABA type A receptor associated protein like 2)
- NAGK (N-acetylglucosamine kinase)
- SORL1 (sortilin related receptor 1)
- LGALS1 (galectin 1)
- GALNS (galactosamine (N-acetyl)-6-sulfatase)
- ERO1B (endoplasmic reticulum oxidoreductase 1 beta)
- MCRIP2 (MAPK regulated corepressor interacting protein 2)
- BTBD3 (BTB domain containing 3)
- F2R (coagulation factor II thrombin receptor)
- BSDC1 (BSD domain containing 1)
- SGTB (small glutamine rich tetratricopeptide repeat co-chaperone beta)
- CENPP (centromere protein P)
- SIDT2 (SID1 transmembrane family member 2)
- GLUL (glutamate-ammonia ligase)
- RPS27A (ribosomal protein S27a)
- COL12A1 (collagen type XII alpha 1 chain)
- RASSF5 (Ras association domain family member 5)
- CHSY3 (chondroitin sulfate synthase 3)
- ACTBL2 (actin beta like 2)
- EHD2 (EH domain containing 2)
- FAR2 (fatty acyl-CoA reductase 2)
- CKB (creatine kinase B)
- TMEM51 (transmembrane protein 51)
- R3HDM2 (R3H domain containing 2)
- ANAPC11 (anaphase promoting complex subunit 11)
- ADGRF1 (adhesion G protein-coupled receptor F1)
- LRP11 (LDL receptor related protein 11)
- SEMA3C (semaphorin 3C)
- MBOAT2 (membrane bound glycerophospholipid O-acyltransferase 2)
- DPP8 (dipeptidyl peptidase 8)
- RBMXL1 (RBMX like 1)
- HGH1 (HGH1 cochaperone)
- TUT4 (terminal uridylyl transferase 4)
- EPG5 (ectopic P-granules 5 autophagy tethering factor)
- GAS6 (growth arrest specific 6)
- TRDMT1 (tRNA aspartic acid methyltransferase 1)
- MTMR9 (myotubularin related protein 9)
- ZNF430 (zinc finger protein 430)
- IFITM3 (interferon induced transmembrane protein 3)
- LAMA3 (laminin subunit alpha 3)
- DGKD (diacylglycerol kinase delta)
- SP140 (SP140 nuclear body protein)
- MT1X (metallothionein 1X)
- MAFF (MAF bZIP transcription factor F)
- ALG14 (ALG14 UDP-N-acetylglucosaminyltransferase subunit)
- FGFRL1 (fibroblast growth factor receptor like 1)
- CRABP2 (cellular retinoic acid binding protein 2)
- RPLP1 (ribosomal protein lateral stalk subunit P1)
- LMO4 (LIM domain only 4)
- CPA4 (carboxypeptidase A4)
- H1-0 (H1.0 linker histone)
- LAMC2 (laminin subunit gamma 2)
- UNC80 (unc-80 subunit of NALCN channel complex)
- SP100 (SP100 nuclear body protein)
- RASSF1 (Ras association domain family member 1)
- KIF1B (kinesin family member 1B)
- C2CD2L (C2CD2 like)
- FAM241A (family with sequence similarity 241 member A)
- WDR35 (WD repeat domain 35)
- KBTBD2 (kelch repeat and BTB domain containing 2)
- RAC2 (Rac family small GTPase 2)
- BLOC1S3 (biogenesis of lysosomal organelles complex 1 subunit 3)
- CHKA (choline kinase alpha)
- MCRIP1 (MAPK regulated corepressor interacting protein 1)
- TJP1 (tight junction protein 1)
- F3 (coagulation factor III, tissue factor)
- MCFD2 (multiple coagulation factor deficiency 2, ER cargo receptor complex subunit)
- CIAO3 (cytosolic iron-sulfur assembly component 3)
- KLF13 (KLF transcription factor 13)
- CERK (ceramide kinase)
- SPATA20 (spermatogenesis associated 20)
- PEX7 (peroxisomal biogenesis factor 7)
- SUCO (SUN domain containing ossification factor)
- SSNA1 (SS nuclear autoantigen 1)
- USP46 (ubiquitin specific peptidase 46)
- GNB5 (G protein subunit beta 5)
- SYTL3 (synaptotagmin like 3)
- MID1IP1 (MID1 interacting protein 1)
- YAP1 (Yes1 associated transcriptional regulator)
- MARCKS (myristoylated alanine rich protein kinase C substrate)
- PPT2 (palmitoyl-protein thioesterase 2)
- MTUS2 (microtubule associated scaffold protein 2)
- ALG13 (ALG13 UDP-N-acetylglucosaminyltransferase subunit)
- BRF2 (BRF2 general transcription factor IIIB subunit)
- PTP4A2 (protein tyrosine phosphatase 4A2)
- FCHO1 (FCH and mu domain containing endocytic adaptor 1)
- ZNRF1 (zinc and ring finger 1)
- ITGA6 (integrin subunit alpha 6)
- SELENOW (selenoprotein W)
- TNNC2 (troponin C2, fast skeletal type)
- PRX (periaxin)
- DOLPP1 (dolichyldiphosphatase 1)
- CISD1 (CDGSH iron sulfur domain 1)
